Organism: Homo sapiens
Source: Harmonizome dataset Tahoe Therapeutics Tahoe 100M Perturbation Atlas
Set type: drug perturbation
Association: gene-drug perturbation associations by differential expression of gene following drug perturbation
Measurement: gene expression by RNA-seq

Increased expression (100):
ADGRL2, COL11A1, UACA, IMMP2L, DST, ERBB4, COL5A2, HNRNPA2B1, HDAC9, ANK2, PCLO, NIPBL, TENM3, SEMA3A, CDH19, ADGRV1, NTM, SLC38A2, GULP1, MKI67, FOXP2, NFIA, DPYD, RERE, ZEB2,
RDX, PDGFC, CDH6, NHSL1, HSP90AA1, UTRN, HS3ST5, SEMA3C, ZFPM2, PDE4D, NCOA2, HIVEP2, TRIO, HECTD1, TOX, HNRNPC, EIF4G3, PDIA4, USP53, CADM2, TMTC2, MRPS30, FNDC3B, HSP90AB1, PRELID2,
ZNF292, SEC31A, CTNNA2, BRAF, ZNF608, TOP2A, TAOK1, SMYD3, ABI2, CSNK1A1, TNRC6B, PHF21A, ARL15, SBF2, CENPE, CDH10, DUSP6, ACBD6, YES1, HYCC1, PPP1R12A, GOLPH3, RBM33, VMP1, JMJD1C,
PARD3B, TJP1, EEF1A1, MED13, NAP1L1, SP3, DEK, WDR70, SCN9A, TPM3, ANKRD12, RAD21, RASAL2, HDAC2, CDK6, FER, DNAH14, LIN28B, PRRC2C, APLP2, CKAP2, TTC3, TARS1, SEMA3E, GPC4

Decreased expression (100):
PTMA, RPS16, RPS6, WSB1, TMSB10, RPL35A, RPS8, VIM, MDK, ISG15, COL1A2, RPS12, RPL37, GALNTL6, B2M, RPL34, PGK1, RPL11, TPT1, RPS25, RPL31, BNIP3, CAVIN1, RIGI, RPS13,
RPL37A, RPL9, GAPDH, RPL23, EIF1, NUP160, SPAG9, RPS29, RPS19, RPS24, GNAS, MRPS6, FTL, RPL17-C18orf32, RPLP1, LUC7L3, RPL12, PGAP1, RACK1, APOE, PLEKHG1, RPS10, ATP5F1B, ADAM9, COLGALT2,
RPL7A, UBA2, RPS17, POLR2A, RPLP0, S100A10, RPS15, ADNP, FBL, ITGB1, RPS23, KMT2C, ZCCHC7, KIAA1958, TBCA, MYADM, EIF3K, RBPJ, ANKRD33B, PKM, TTC28, PDIA3, RPS21, FGF13, S100A9,
RPL19, DSTN, NXN, RSL1D1, STRN3, PRKRIP1, FBXO27, UBN2, PPDPF, LATS2, NAA50, YWHAZ, IP6K1, RPL36A, MAP4, ENAH, IGF1R, LYST, ARHGEF4, EEF1B2, SNX6, KTN1, ANXA2, HM13, PAFAH1B2

Set: Gemfibrozil_NCI-H661
Gemfibrozil perturbation in NCI-H661 cell line (Tahoe Therapeutics)
